Set: CPC014 VCAP 6H-BRD-A59808129-10.0
Species: Homo sapiens
Database: Enrichr library LINCS L1000 Chem Pert
Set type: genes differentially expressed after treatment with a drug or compound
Resource: https://clue.io/

Up-regulated or higher (23):
ANXA11, ARHGAP28, BAX, CA12, CACNA1I, CDC14B, CDHR1, CEP97, DAXX, EDA2R, ENPP1, GAR1, HNRNPL, IGFBP1, NOTCH1, PLXNA1, PTK2B, RFX1, RPL18, SIKE1, SOX11, SSTR3, SYNGR3

Down-regulated or lower (19):
BICD2, MARS1, KIR3DL1, TRAM2, PPP1CA, GABBR1, CLOCK, CAD, NRP2, IL12A, NRXN3, ANK1, ZNF468, ECPAS, IMPDH1, TMPRSS3, GABBR2, HMBS, SMYD3
